CPD001 MCF7 6H-fendiline hydrochloride-10.0
Homo sapiens, Enrichr library LINCS L1000 Chem Pert

Set type: genes differentially expressed after treatment with a drug or compound
Resource: https://clue.io/

Up-regulated or higher (20):
- AGK (acylglycerol kinase)
- APEH (acylaminoacyl-peptide hydrolase)
- ARIH1 (ariadne RBR E3 ubiquitin protein ligase 1)
- BAHD1 (bromo adjacent homology domain containing 1)
- BAIAP2 (BAR/IMD domain containing adaptor protein 2)
- BMP15 (bone morphogenetic protein 15)
- CEP104 (centrosomal protein 104)
- CFH (complement factor H)
- DMWD (DM1 locus, WD repeat containing)
- DPM2 (dolichyl-phosphate mannosyltransferase subunit 2, regulatory)
- DR1 (down-regulator of transcription 1)
- ELF5 (E74 like ETS transcription factor 5)
- EPB41L1 (erythrocyte membrane protein band 4.1 like 1)
- EPOR (erythropoietin receptor)
- GABRP (gamma-aminobutyric acid type A receptor subunit pi)
- GRN (granulin precursor)
- PATJ (PATJ crumbs cell polarity complex component)
- POU3F2 (POU class 3 homeobox 2)
- SPP1 (secreted phosphoprotein 1)
- ZNF10 (zinc finger protein 10)

Down-regulated or lower (14):
ADRB2, BMAL1, CACNB2, CALM1, CCL5, CISD1, COL8A1, DHRS2, IL6ST, LSR, MRPS16, SMYD3, TICAM1, TMCO1
